Organism: Mus musculus
Source: KnockTF
Method: differential expression after knockdown or knockout of a transcription factor or cofactor; direction is not given

Most changed genes, in the source's order (500):
Eif2s3y, Bhlhe40, Sycp3, Ddx3y, Fgb, AI413582, Gzme, Apoa1, Slc10a2, Cubn, Serpinb2, Vmn1r50, Rhox5, Ccdc70, Creb3l3, Gzmg, Trpm8, Trap1a, S100g, Cct6b, Cd274, Rec8, Ddx4, Tex19.1, Gzmd,
Apoa4, Gzmf, Fgg, Apoc2, Slc2a2, Adra2c, Fmr1nb, Bst2, Apob, Csf2rb, Amn, Ctla4, Tmem45a, Fam227b, Cfh, Mmel1, Apoe, Lpin3, Phlda2, 2610528J11Rik, Pax1, Ube2d2b, Hspa2, Tfap2d, Kcnq5,
0610005C13Rik, Rpl39l, Gzmc, Apom, Ttr, Leap2, Klra19, Ctsh, Plin4, Tcfl5, Neurog1, Lcn4, Gpr155, Ccl22, Olfr64, Spp1, Rnf43, Omt2b, Adrb1, Gab3, Spmip5, Myl2, Clec4b1, Capza3, Tmed11,
Hal, Mog, S100a8, Rsph6a, Fga, Ces1f, Parp12, Chl1, Gcc2, Kdm5d, Rnf183, Cpeb2, Aldob, Fcgr3, Dpp4, Tlr1, Tdh, Gpr15lg, Tinag, Vil1, Tnnc2, Agtr2, Samd11, Fabp7, Tgm1,
Sgcd, Cnih3, Aldh1b1, Gjc3, Ms4a4d, Slc5a4b, Bfsp1, Omt2a, Ghrh, Elavl3, Ppp1r1b, Hoxd10, Adam34, Fabp6, Gjb5, Fchsd1, Guca1a, Nherf4, Slc7a9, Rbp4, Klra1, Abcc3, Bhmt, Cd200r1, Bhmt2,
Soat2, Usp42, Slc6a4, Cxcl1, Dgkg, Lgals2, Rpp25, Apoa2, Reep6, Mt1, Lalba, Cpn2, Cyp3a16, Sowaha, Mybl1, Pstpip1, Pdzk1, Hrnr, Cdx2, Afp, Slc37a1, Map6, Defb10, Epha3, Tex101,
Oas1c, Vmn1r13, Pon3, Krt33b, Slc23a1, Ing4, Ifng, BC147527, Abhd2, Ucn, Krtap6-5, Spaca7b, Slc17a2, Nbeal2, AF067063, Rfpl4, Mab21l1, Stc2, Ceacam14, Sp6, Zfp287, Crisp2, Uchl4, Gja3, Pigb,
Akr1c12, Nppa, Tbc1d8b, Cfb, Ccr3, Rad51c, Cerk, Cacna1e, Optc, Pcdhb16, Rag2, Zfp111, Fhit, Il5ra, Shd, Cd27, Hnf1b, Srgn, Pdc, Cacng4, Maff, Krt27, Neat1, Amy1, Fut2,
Ctsc, Dpep3, Cyp4a14, Rnf17, Atp10a, Wnt7a, Espn, Selplg, Nrsn1, Sprr1b, Ddx60, Trh, Ccl11, Col26a1, Prss58, Pygm, Nbl1, Hc, Ear4, Irgm2, Prl, Slc2a9, Adrb2, Pou3f3, Mt2,
Kifc2, Tmprss2, Ptpn22, Esx1, Tm4sf5, Foxi1, Atp8a2, Rspo2, Lat2, Stk11ip, Mmp13, Sema4a, Pzp2, Ccnb1ip1, Sst, Spic, Zfp57, Erg, Trim6, Abcd2, Prl3b1, Ifna2, Tnfaip6, Lgmn, Tmt1a2,
Fabp1, Tmem53, Krtap6-7, Itga2, Morc4, Gm3716, A630072M18Rik, Osbpl10, Rasal1, Sema4b, Adcyap1, Klb, Tle6, Pdx1, Arhgef16, Slfn8, Pf4, Abca7, Ifi204, Vav1, Traf1, Hes7, Ascl2, Chrnb4, Cdc50b,
Fndc1, Insm1, Rex2, Krtap6-2, Spam1, Rps6kc1, Krtap13-21, Tas1r3, Chrm4, Bcdin3d, Slco6c1, Ptpn4, Bmp10, Tmem163, Sh3tc1, Phgr1, Neurod4, F11, Wnt3, Hnmt, Cpn1, Slc1a5, Batf2, Lims2, Ca7,
Ins2, Vmn1r53, Abhd8, Mepe, Krtap6-3, Trim15, Aass, Cxcl14, Timd2, Cd2, Drc1, Zfp474, Cldn2, Mmaa, Igfbp1, Cdh8, Ltf, Krt6b, Nrk, F2rl1, Khdc1a, Pah, Htr7, Lrp2, Frat1,
Cd52, Gng13, Serpina3m, Hsf2, Tnfrsf12a, Gabra2, Neurod1, Prl8a2, Hkdc1, Fezf2, Sptbn4, Nxf7, Anxa13, Slc7a8, Crygf, Cited1, Bmp2, Ly6d, Echdc2, Il9, Grik1, Zfp14, Irf6, Spata4, Speer4a1,
Chgb, Wfdc1, Abca4, Sval2, Cst9, Oas1a, Ky, Bnip3, Hsd17b2, Cd248, Uty, Pla2g12b, Chrna7, Gcnt1, Pla1a, Rasgrp4, Zfp54, Ampd3, Tnmd, Evx1, Ccr10, Nefh, A530016L24Rik, Dema1, Itgb7,
Trpd52l3, Chrna5, Or13c7, Sult4a1, Clca2, Pla2g7, Lgals6, Slc39a4, Clmb, Col4a3, Akr1c13, Bco2, Rtn2, Atp6v0a4, Sigirr, Cebpd, Pde1c, Trim30d, Zkscan14, Cpz, Ptx3, Nefl, Tac2, Tm4sf4, Rhpn1,
Kcnj12, Ddit4, Aqp5, Oprk1, Klhl10, Aqp3, 1700129C05Rik, Zmat5, Xirp1, Ifna5, Sult1a1, Hsd17b1, Opn1mw, Gimap6, Itih1, Plac8, Il3ra, Prkar2a, Bhlhe22, Xkr6, Mgmt, Vpreb1a, Lyzl1, Ugt2b38, Pstpip2,
Krtap4-2, Col10a1, Xist, Nmnat3, Tifa, Erbb4, Sp100, Lynx1, Lyve1, Hnf4a, Emb, Tmt1b, S1pr3, Foxo4, Gabrg1, Zfhx4, Fbp2, Zfp352, Fez1, F13b, Mttp, Fmn1, Ager, Insl6, Tpsg1,
Mug1, Prl7a2, H2-Q2, Ctla2a, Eras, Rnf128, Gulo, Mrm1, Cd48, Klf2, Gsn, Ppp1r3c, Ifitm10, Stac, Larp6, Sox1, Lama4, Fabp2, Ier3, Tslp, Snhg11, Scn5a, Stx19, Sp5, Pgam2,
Serpinc1, Foxd4, Egr4, Timm8a2, Cckar, Ptpn20, Edar, Dlx1, Tnfrsf23, Cst8, 1810021B22Rik, Ltb4r1, Efhd1, Smoc2, Slc25a14, Amph, Ifi30, Hpn, Vmn1r45, Slc41a2, Slc16a4, Nefm, Or4c3, Calml4, Krt8

Perturbed factor: Adnp (DataSet_11_001)
